Organism: Homo sapiens
Source: Harmonizome dataset LINCS L1000 CMAP Signatures of Differentially Expressed Genes for Small Molecules
Set type: small molecule perturbation
Association: gene-small molecule associations by differential expression of gene following small molecule perturbation
Measurement: gene expression by L1000 assay

Increased expression (59):
ABCC5, ADGRL2, AGR2, ANXA1, ARL4C, CCN1, CCND1, CD55, CDKN2A, CEP15, CXCL1, CXCL14, CYP4B1, DNAJC15, DUSP4, DUSP6, EGR1, EPHA2, ETV1, ETV5, FOSL1, GEM, GPRC5A, HMGA2, IL6,
ISG20, JUN, MAFF, MGLL, MOXD1, NEBL, NPAS2, NR4A2, NT5E, P2RX5, PDLIM4, PHLDA1, PHLDA2, PMP22, PPP3CA, PTX3, RGS4, SERPINB2, SERPINE2, SFRP1, SLIT2, SMAD3, SMS, SOX9, SPP1,
SPRY4, STX1A, STXBP2, SVIL, TGFA, TM4SF1, TUBB2A, WLS, WNT5A

Decreased expression (44):
1060P11.3, ABCG2, ACTA2, ACTG2, ADA, ADH1C, C5, CA1, CA12, CD14, CFD, COL3A1, CP, CPE, CRK, CXCL12, DNMT3B, F13A1, FGB, GIMAP6, GPER1, HBB, HSPA2, ID3, IFITM2,
IFITM3, IGF1, ITGB2, ITM2A, KIF14, MUC1, MYB, MYLK, NUPR1, PAWR, PDZK1, PECR, PIK3C2B, QPRT, RARRES1, S100A8, SLC37A4, TAGLN, VDAC1

Gene list: BRD-K24496482_SB590885_HCC515_24_h_0.04_um
